Organism: Homo sapiens
Source: CM4AI KOLF21J CRISPRi Gene Perturbation Atlas, Harmonizome

Up-regulated genes (208):
ABCC4, ABCG5, ACSBG1, ADAM20, ADGRE3, AMHR2, ANKRD36B, ANKRD40CL, APLN, APOC4, ARHGDIB, B9D1, BCL9, BNC1, BST1, BTC, BUD13, C22orf42, C7, CAMKV, CATSPERZ, CBY1, CCDC194, CCDC91, CD247,
CD27, CD300A, CD69, CDH5, CELF6, CERS3, CFAP141, CHIT1, CIITA, CLDN16, CLEC14A, COL12A1, COL18A1, COPE, COX8C, CSF1, CTXND1, CXCR2, CYLC2, CYP26B1, CYP3A43, CYSLTR1, DAGLA, DCAF4L1, DCTD,
DDX4, DDX51, DEFB134, DKK1, DLL1, DNAAF1, DYDC1, DYRK1A, EDDM3A, ENPP1, EVI2A, F2, FFAR4, FLOT1, FOXA2, FOXC1, GLIPR1L2, GOLGA8J, GPR150, GRAP2, GRAPL, GRIA2, GSG1, HDC, HEY1,
HGF, HGFAC, HKDC1, HLX, HMGXB4, HP, HTD2, HTR3C, IFITM10, IFT27, IL24, IL2RG, IL9R, INPP5B, IRX4, ITGA10, ITGB6, JADE2, JMY, JTB, KCTD21, LDAF1, LRCOL1, LRG1, LYNX1,
MARCHF9, MARK2, MFNG, MMP10, MMP3, MPL, MTG2, MTMR4, MYO18B, NCOA3, NEBL, NOTCH2NLR, NRF1, NRGN, NTMT2, NTRK2, OAT, OOSP3, OR2A1, OR52E5, OR56A3, OTP, P3H2, PARP3, PCDHGA12,
PCDHGB4, PCGF3, PDILT, PHF24, PKP1, PLA1A, PLA2G2A, PLK4, PLPPR4, PMS1, PNOC, PON1, POTEF, PPP1R3A, PPP1R3E, PPY, PRELP, REELD1, RERE, RFPL1, RFPL3, RGL4, RGPD3, RGS9BP, RNASE9,
RORC, RPL3L, RSPO3, S100B, S100G, SBSN, SERPINB3, SERPINF2, SGCG, SHISA8, SHOX2, SLC22A10, SLC22A11, SLC22A7, SLC22A9, SLC2A7, SLC37A2, SLC7A11, SLC9A3, SLITRK1, SMAD7, SPTBN5, SSTR1, SSTR4, STARD6,
STING1, STN1, STOX1, STYXL1, SULT1A4, TBC1D21, TBC1D3I, TBPL2, TBX15, TIMM17B, TLN1, TMEM204, TMEM212, TMEM64, TMIE, TMPRSS4, TP63, TSPAN17, TTC29, TTC7B, TTN, TXLNB, UBA7, UGT2A1, UNC79,
URB2, VPREB3, ZAR1L, ZNF251, ZNF467, ZNF492, ZNF736, ZSCAN30

Silenced gene: PDSS1
